# Tanomastat

Organism: Homo sapiens
Source: Harmonizome dataset DeepCoverMOA Drug Mechanisms of Action
Set type: drug perturbation
Association: gene-small molecule associations by differential expression of gene following small molecule perturbation
Measurement: protein expression by mass spectrometry

High expression (99):
MCOLN2, ALPK3, PRDM15, SAXO6, CCDC158, SP100, MT1X, HMGN1, RPL11, PLD6, H2AZ1, CFAP58, RPS14, H1-2, CELSR3, RPL28, TMEM184C, RPL27A, SNRPG, ARID5B, KIZ, RPL37, CCT3, BOLA1, RPL17,
TACSTD2, RPL10A, RPL29, REV1, SLC25A5, RPS23, UBXN2A, TRAK2, CCT5, RPL9, GFOD1, CRADD, DENND2B, STMN2, RPL6, ANXA1, TTLL5, AP1S1, EEIG1, RPL18, ZFTRAF1, RPL18A, TIGD5, RPL24, RPL31,
RPL13, ICOSLG, RPL7, SLC6A6, SASH1, SH3GL1, DST, H2AX, KANK3, HM13, ANKRD10, TNNI3, USB1, EIF5A, S100A6, REV3L, PPIA, GNPTG, S100A2, MYH13, SERBP1, CCT2, CCNG1, PHLDA3, CRELD1,
FOXJ3, HNRNPC, SMPD1, NRP1, GFER, MARK2, PLA2G6, RPL8, RPS19, LYRM1, GRTP1, H4C1, HMGA1, COA5, TFR2, RPS3A, TTC8, SUMO3, CIC, PTPRD, MRC2, KDM4D, CEMIP, XTBD1

Low expression (99):
- ZG16B (zymogen granule protein 16B)
- AZGP1 (alpha-2-glycoprotein 1, zinc-binding)
- YIPF1 (Yip1 domain family member 1)
- FN1 (fibronectin 1)
- ATP8B3 (ATPase phospholipid transporting 8B3)
- CRCP (CGRP receptor component)
- ZNF22 (zinc finger protein 22)
- DNAJB9 (DnaJ heat shock protein family (Hsp40) member B9)
- FTL (ferritin light chain)
- CCDC112 (coiled-coil domain containing 112)
- MYZAP (myocardial zonula adherens protein)
- TMC4 (transmembrane channel like 4)
- GJC1 (gap junction protein gamma 1)
- MYH15 (myosin heavy chain 15)
- DHRS3 (dehydrogenase/reductase 3)
- FRMPD1 (FERM and PDZ domain containing 1)
- CREB3L2 (cAMP responsive element binding protein 3 like 2)
- UBAP1 (ubiquitin associated protein 1)
- NDUFB8 (NADH:ubiquinone oxidoreductase subunit B8)
- CYP27B1 (cytochrome P450 family 27 subfamily B member 1)
- RIOX1 (ribosomal oxygenase 1)
- FKBPL (FKBP prolyl isomerase like)
- MT-ATP6 (mitochondrially encoded ATP synthase 6)
- ASB13 (ankyrin repeat and SOCS box containing 13)
- SERPINB8 (serpin family B member 8)
- LTBP3 (latent transforming growth factor beta binding protein 3)
- STK40 (serine/threonine kinase 40)
- DNM1 (dynamin 1)
- TMEM41B (transmembrane protein 41B)
- F13A1 (coagulation factor XIII A chain)
- CYP1A1 (cytochrome P450 family 1 subfamily A member 1)
- RGPD2 (RANBP2 like and GRIP domain containing 2)
- ZNF618 (zinc finger protein 618)
- RABEP2 (rabaptin, RAB GTPase binding effector protein 2)
- TFAP2E (transcription factor AP-2 epsilon)
- EPHA4 (EPH receptor A4)
- RASGRP2 (RAS guanyl releasing protein 2)
- TNFRSF1A (TNF receptor superfamily member 1A)
- TSPAN4 (tetraspanin 4)
- ATP6V0C (ATPase H+ transporting V0 subunit c)
- NBR1 (NBR1 autophagy cargo receptor)
- RNF166 (ring finger protein 166)
- MATR3 (matrin 3)
- RAP1B (RAP1B, member of RAS oncogene family)
- SLC37A1 (solute carrier family 37 member 1)
- RINL (Ras and Rab interactor like)
- SEMA3B (semaphorin 3B)
- SLC35A5 (solute carrier family 35 member A5)
- TNK2 (tyrosine kinase non receptor 2)
- BCL7B (BAF chromatin remodeling complex subunit BCL7B)
- HSP90AA4P (heat shock protein 90 alpha family class A member 4, pseudogene)
- TOR1AIP2 (torsin 1A interacting protein 2)
- RFX7 (regulatory factor X7)
- HAL (histidine ammonia-lyase)
- IGFBP6 (insulin like growth factor binding protein 6)
- CSTPP1 (centriolar satellite-associated tubulin polyglutamylase complex regulator 1)
- PABIR1 (PP2A Aalpha (PPP2R1A) and B55A (PPP2R2A) interacting phosphatase regulator 1)
- ANKRD2 (ankyrin repeat domain 2)
- CCDC66 (coiled-coil domain containing 66)
- RMDN2 (regulator of microtubule dynamics 2)
- VSIR (V-set immunoregulatory receptor)
- ACSL6 (acyl-CoA synthetase long chain family member 6)
- ARHGDIB (Rho GDP dissociation inhibitor beta)
- TLCD4 (TLC domain containing 4)
- YBX3 (Y-box binding protein 3)
- ANTXR2 (ANTXR cell adhesion molecule 2)
- PAQR7 (progestin and adipoQ receptor family member 7)
- KDM8 (lysine demethylase 8 (putative))
- PXMP4 (peroxisomal membrane protein 4)
- KDELR1 (KDEL endoplasmic reticulum protein retention receptor 1)
- AREL1 (apoptosis resistant E3 ubiquitin protein ligase 1)
- SLC29A2 (solute carrier family 29 member 2)
- CGNL1 (cingulin like 1)
- ZFAND2A (zinc finger AN1-type containing 2A)
- TSPAN33 (tetraspanin 33)
- CBR1 (carbonyl reductase 1)
- SYBU (syntabulin)
- SELENOI (selenoprotein I)
- ARL13B (ARF like GTPase 13B)
- DPP4 (dipeptidyl peptidase 4)
- TRIM39 (tripartite motif containing 39)
- HSPA8 (heat shock protein family A (Hsp70) member 8)
- PLEKHB2 (pleckstrin homology domain containing B2)
- SIDT2 (SID1 transmembrane family member 2)
- XPA (XPA, DNA damage recognition and repair factor)
- LTBR (lymphotoxin beta receptor)
- H1-0 (H1.0 linker histone)
- GPRC5A (G protein-coupled receptor class C group 5 member A)
- PROS1 (protein S)
- TINAGL1 (tubulointerstitial nephritis antigen like 1)
- ZNF814 (zinc finger protein 814)
- TVP23C (trans-golgi network vesicle protein 23 homolog C)
- NRIP1 (nuclear receptor interacting protein 1)
- LRP12 (LDL receptor related protein 12)
- F8 (coagulation factor VIII)
- GABPB2 (GA binding protein transcription factor subunit beta 2)
- CEBPA (CCAAT enhancer binding protein alpha)
- HBA1 (hemoglobin subunit alpha 1)
- MYH2 (myosin heavy chain 2)

Link: https://pubchem.ncbi.nlm.nih.gov/compound/6918336
